# ANGPTL4

Organism: Homo sapiens
Source: Harmonizome dataset LINCS L1000 CMAP CRISPR Knockout Consensus Signatures
Set type: gene perturbation
Association: gene-gene associations by differential expression of gene A following perturbation of gene B
Measurement: gene expression by L1000 assay

angiopoietin-like 4. This gene encodes a glycosylated, secreted protein containing a C-terminal fibrinogen domain. The encoded protein is induced by peroxisome proliferation activators and functions as a serum hormone that regulates glucose homeostasis, lipid metabolism, and insulin sensitivity. This protein can also act as an apoptosis survival factor for vascular endothelial cells and can prevent metastasis by inhibiting vascular growth and tumor cell invasion. The C-terminal domain may be proteolytically-cleaved from the full-length secreted protein. Decreased expression of this gene has been associated with type 2 diabetes. Alternative splicing results in multiple transcript variants. This gene was previously referred to as ANGPTL2 but has been renamed ANGPTL4. [provided by RefSeq, Sep 2013] (NCBI Entrez Gene Database, 51129)

Increased expression (250):
EIF1AY, KDM5D, RPS4Y1, MT1E, MT1X, MT1F, MT1G, KCNJ16, ALCAM, MT1H, DDX3Y, CYP1B1, FGF13, MT1HL1, IGFBP2, ALDH1A1, CAV2, ADIRF, NME4, CRYBG1, TGM2, AQP1, CSTA, RPS6KA2, SFRP1,
MXRA7, FIS1, CLU, HBB, NR2F2, CFD, TACSTD2, GSTP1, CYP4B1, MSMB, CSGALNACT1, MT2A, LSM5, STOM, CADPS2, TSPYL5, NFIB, RNF167, SYT1, NTRK2, C7, SORD, PLA1A, VWF, RNASET2,
RPS26, MS4A3, BIRC3, CXCL6, DEFB1, NEBL, SLC16A4, LAMP3, FUCA1, ZBTB16, AKAP7, FHL1, USP9Y, MT1M, CHRDL1, NFATC3, NETO2, GPR137B, TFPI, NUDT4, LMO2, SLC3A1, IL33, TRIM22, SLC15A2,
R3HDM2, ARL4A, SRGN, MGP, AFF1, SHCBP1, SORBS2, SALL1, MSLN, C1orf115, AKAP12, GPD1L, BLNK, ARHGAP6, ALDH3A1, TPD52L1, GOLM1, TMEM100, GREB1, DAXX, SPARC, H2BC5, ARHGAP29, PON2, SMURF2,
RAB13, JADE1, CLDN5, FGFR2, AMACR, CNOT4, TGFBR2, UCHL1, AQP4, TSPAN1, LDB3, SH3YL1, KBTBD11, SCGB1A1, ALOX5, NPY1R, TMEM131L, BANK1, RARRES1, CAPG, CDH2, MDH2, IQCK, BASP1, TRIM8,
PTGER4, ANXA3, CLEC11A, SLCO4C1, TARP, SEC62, SPTBN1, LGALS3, BTG1, TFPI2, TMT1A, HOPX, ATP5MC2, MAOA, S100P, CAVIN2, LY75, SMS, SUCLG2, LRIG1, MZT2A, FAXDC2, FAM171A1, TTTY15, LY86,
CXCL5, ACKR1, TIMP1, HS3ST1, GYG1, TM9SF3, SLC2A10, ADH1B, GPRC5B, MMP7, COMT, HTATIP2, PIP5K1B, GALNT11, RRAS2, S100A11, RNASE2, SLC24A3, LINC00623, TCIM, MAGED1, LPGAT1, ID4, COL4A3, ACP3,
RBM47, AHSP, CD81, PDK4, C1orf54, PENK, DIXDC1, MARCHF8, PCSK5, BID, ELANE, FXYD2, PRKY, AGTR1, VAMP8, RASSF2, CREB3L2, CACNA1D, WWOX, ATP5PD, ALDH1A2, IL13RA1, SAT1, TPK1, TRIP6,
CAV1, ABCA3, SEMA4C, SLC18A1, KLHDC10, ACAT1, CYRIA, AGR2, POMZP3, FBXO11, ARG2, NUDT9, GM2A, GYPC, FXYD3, TNFSF10, MAL, TRIM38, CLIC3, LYVE1, TBL1XR1, ERLIN2, SYNGR3, PYROXD1, ZNF267,
KLRB1, BMP7, MRPL40, NSDHL, PSAP, GLUL, MXI1, GRIA2, SULT1C2, ANXA1, FLRT3, NGRN, CDH5, FGFR1, HGD, PEBP1, CCL5, CALCRL, CDS1, LEPR, IGFBP5, MS4A1, MSMO1, LRP4, TP53TG1

Decreased expression (250):
SMC1A, XIC, CNPY3, KRT14, NVL, KRT23, LRRC15, DSP, MFAP2, THBS1, POSTN, SNAI2, SFN, CLEC2B, PLXNC1, AURKB, CEL, ADM, RCAN2, SNX7, CXCL14, NEAT1, MXRA8, COMP, PLAT,
S100A7, ERBB3, PGGHG, SKIC2, THBS2, AMIGO2, KDM6A, PEG10, TIMP3, FST, CDA, DDX3X, RHOBTB3, EIF1AX, CALML5, PERP, TPM4, PIEZO2, KLHDC3, CTSK, IL1RAP, S100A2, CXCL10, KRT16, COL5A1,
KRT17, MXRA5, COL6A2, DDX21, PSMD10, CGA, COL6A1, CALML3, MAP7, ANGPTL2, COL11A1, AGAP1, CTSZ, MBL2, PTPRC, RGS16, RTN2, OLFML2A, ZNF331, FRS2, TFRC, DCT, KDM5C, EIF2S3, MBOAT7,
MAPK6, ATF3, MCM2, SCGB2A1, MEN1, SERPINB5, CLTB, DHRS2, DUSP2, GAS1, DDR2, GCH1, COL10A1, ARHGAP32, SPRY4, HOXD1, PLCXD1, MMP9, CCNL2, CXCL9, ANGPT1, CD14, TYMP, LOX, LHFPL2,
GPR88, CEMIP, AEBP1, GUCA2A, GBP2, SERPINF1, SYNE3, HS2ST1, PLS3, JUP, AFP, FGL2, SFRP4, ELN, TMEM164, GRP, CAPN15, SULF1, CHRNA3, S100A4, GREM1, AQP8, SON, LAMB3, TWIST1,
ADORA2B, KLK7, COL16A1, SLCO4A1, PXDN, BST2, MMP11, HLA-DQB2, PAX6, ACADM, SLC29A1, CILP, CST1, ST3GAL1, CDH11, LOXL2, GBP1, MEIS2, SELENOF, INHBA, SPRY1, INSM1, MAFF, PMM2, WASHC5,
PDLIM3, COL6A3, IPO5, FAM30A, ASPH, WIPF1, ASPN, MCOLN1, CD177, EPYC, CLEC7A, LYPD3, SOWAHC, AGPAT2, DDX39A, HNRNPL, GLT8D2, PCOLCE, NPR3, CST4, MTA1, NSMF, SLC20A1, GTPBP2, REC8,
GGA1, VIL1, TNFSF4, LDHA, DPYD, RCAN3, DYNLL1, TMEM259, EMP1, EPS8L2, CELP, PKM, IFRD2, KLF6, ZDHHC6, CD34, CALR, TGFB3, PAXBP1, KRT8, XAF1, ABCC10, ENPP1, CAPRIN2, SPON1,
AIM2, PFKL, MN1, UBR2, ATN1, CDC5L, NNAT, FOXA2, NOTCH1, TRIM29, MGAT4B, SPRY2, GLO1, ANKRD10, BYSL, GLS, KRT5, TNS3, RPL10, SH3PXD2A, JMJD6, SPINK5, COL5A3, AP1S2, PMP22,
ALPP, SEPTIN10, UCHL3, DLK1, TMEM158, SBNO2, CRLF1, CCN5, C4BPB, PDZRN3, EVI2A, TENT4A, CXADR, RING1, NUAK1, ARSL, KIF1B, MUC16, CEACAM1, PLEKHM1, DFFA, SLC25A6, ZZEF1, ELOC, ZIC1

Link: https://ncbi.nlm.nih.gov/gene/51129
